Organism: Mus musculus
Source: Enrichr library RNAseq Automatic GEO Signatures Mouse
Set type: genes differentially expressed between conditions of a GEO RNA-seq study

Up-regulated or higher (250):
Rb1cc1, mt-Nd4, Tank, Chrdl1, Zfyve9, Dsc3, Wwp1, Tlr4, Sbf2, Sack1b, Usp34, Scin, Alg10, Gng12, Inpp4b, Lysmd3, Cyp3a57, Cfh, Smc6, Ddi2, Siae, Map9, Cp, Spag9, Lyst,
Trpm7, Sf3b1, Snx13, Angpt1, Efr3a, Bmp5, Ppp1r12a, Mbnl2, Itgbl1, Abca12, Vamp7, Mr1, Mtmr6, Sema3d, Pls3, Akap9, Omd, Ltn1, Nup153, Serpinb2, Dmxl1, Avl9, Tmem43, Fgf14, Serpina3n,
H2-M2, Gcc2, Nlrc5, Atp7a, Hsdl2, Stag2, Cast, Trp53inp1, Tmem123, Pros1, Chad, Mga, Aadacl2fm2, Ifngr1, Gbp9, Usf3, Slc38a2, Cd36, Prpf4b, Hgf, Tmod3, Ankrd12, Gm11992, Srpx2, Ccdc47,
Samd9l, Sord, Itga8, Cd109, Cilp, Esyt2, Trdv4, Jmjd1c, Osmr, Dsc1, Camsap2, Dsg1b, Ttc3, Edem3, Nhlrc2, Ncoa4, Adgrf2, Larp4, Eea1, Abcb1b, Retreg1, Trgv5, Rif1, Sacm1l, Cdh19,
Rapgef6, Golph3, Cyp2f2, Leprot, Skint4, Hrnr, Vps13a, Sbds, Rlf, Slc4a7, C1s1, Jak1, Ivns1abp, Nav3, Lmbrd2, Sec14l4, Il1r1, Dnttip2, Ca3, Pparg, Gsto1, Ggta1, Aadacl3, Rps6ka3, Gk,
Arap2, Ca13, Casp8ap2, Lrrk2, Cep192, Mtmr1, Zfp871, Dst, Dnajc3, Gpam, Pcmtd1, Capn7, Abi3bp, Gm14325, Il1rap, Atad2b, Hp, Ghr, Ranbp2, Prrg4, Tmem154, Polr1f, Dhx15, mt-Nd2, Atrx,
M6pr, Lnpep, Dync2h1, Tiparp, Lonp2, Atr, Cog5, Sema3c, Apol7a, Gm9938, Myof, Pank3, Abca8b, Map4k5, Focad, Pkhd1l1, C1galt1, Pkn2, Thoc2, Hectd1, Ugt1a1, Prkd3, Usp47, Ackr3, Cxadr,
Cep295, Nek1, Tuba1c, Npat, Ppfibp1, Ercc6l2, Serpinb10, mt-Cytb, Abcb1a, Vps26a, Mtpap, Oxr1, Il36b, Aadacl2, Dpyd, mt-Nd4l, Tmem106b, Lgals8, Map2, Skic3, Cep290, Naa25, Arhgap5, Dop1a, Clec3a,
Gm44973, Gm8797, Ccdc186, Adgrl4, Fam135a, Anxa8, Nup205, Elovl5, Dennd4a, Nxt2, Ift88, Tgoln1, Prnp, Ccser2, Cav2, Klhl28, A2m, Ckap5, Ifit2, Cox5b-ps, Zfp445, Ascc3, Aco1, Ankrd26, Rapgef5,
Exph5, Ehf, Cat, Mmrn1, Sparcl1, Fam91a1, Styx-ps, Armcx5, Nbn, Itga2, Iqgap1, Crebrf, Prkdc, Cped1, Zbed6, Brd10, Brox, Arsk, Atl3, Bltp1, Il13ra1, Steap4, Eif3a, Dsel, AW549877

Down-regulated or lower (250):
2810408A11Rik, 4930562C15Rik, 4930579G24Rik, Acp4, Adrm1b, AI606181, Akr1cl, Ankle1, Ankrd54, Anks1b, Arhgef39, Ark2c, Armc2, Rad54l, B3gnt8, Baiap2l2, Baiap3, Bard1, BC024139, BC030867, BC049715, Bcl2l12, Ca9, Cacna1a, Cacna1h,
Cacng4, Caln1, Capn11, Cars2, Ccdc102a, Cd164l2, Cdh23, Cdk10, Chrnb2, Cox6b2, Cpn2, Cracd, Cracr2b, Crybb3, Csdc2, Csrnp2, Cx3cr1, Cxxc4, Dcx, Dhrs13, Diras2, Dnah10, Dnah11, Dnah2, Dnai7,
Dnajc30, Dynlt1c, Eef1akmt3, Eid2, Emc1, Eme1, Enkd1, Exoc8, Exog, Fam169b, Fanca, Fbxl18, Fbxl22, Fign, Frmpd3, Frrs1l, Galnt14, Gata3, Gatd1, Ggnbp1, Gjc3, Gm16867, Gm5620, Gmcl1, Gnb1l,
Golga7b, Gpatch3, Gpr179, Gpr37, Grid1, Guca1b, Gucd1, Gxylt2, H1f10, Hdhd5, Hemk1, Hmga1b, Hoxb2, Htr1d, Igf2bp1, Itgb6, Kcnd1, Kcnip2, Kcnj10, Kcnmb4, Kcnn2, Kdm1a, Kpna2, Krt32, Krt7,
Krtap3-2, Lef1, Leng1, Leng9, Limd2, Lman2l, Lrrc10b, Magel2, Mamstr, Map3k12, Marcks, Mbd3, Mc1r, Med18, Mettl25b, Mfsd2b, Mid1, Mkrn2os, Mpp3, Mrgpre, Msh5, Mtcl1, Mtus2, Mzf1, Nav2,
Ncam1, Nckap5, Ndn, Neil1, Neurl1b, Nfia, Nfib, Nlgn3, Noxo1, Nr2f2, Nsl1, Nudt10, Pank2, Pcsk2, Pde4c, Pdlim4, Pdzd7, Pgpep1, Phex, Phf19, Plekho1, Pm20d1, Ppm1h, Ppp1r3e, Prdm11,
Prkag3, Proser3, Prr36, Ptges3l, Ptov1, Ptpn7, Rab24, Rccd1, Rchy1, Rcn3, Rfxank, Rgs6, Rhno1, Rhpn2, Rimbp2, Ripor3, Rmi2, Rnf25, Rps13-ps2, Rtkn2, Rtl1, Rusc1, Sapcd2, Satb2, Scn2b,
Sema5b, Serpinc1, Setd1b, Setd4, Shank1, Skida1, Slc12a5, Slc17a9, Slc24a4, Slc7a11, Slc9a5, Slx1b, Smarcd3, Smim1, Smtnl2, Sp7, Sp9, Spef1, Spout1, Sptbn4, Srrm4, St6galnac2, Stk36, Stmn1, Strbp,
Stx1b, Stxbp2, Sult5a1, Syt11, Syt7, Tagln3, Tcf7l2, Tmem107, Tmem151a, Tmem240, Tmem263, Tmem278, Tmprss2, Tnfrsf13c, Tnfrsf25, Tnrc6c, Tpgs2, Trim27, Trim65, Trp53rkb, Trub1, Tspan33, Tulp3, Ube2c, Ubqln2,
Ulk4, Unc13a, Upk3b, Usp29, Wdr54, Xab2, Yars1, Zbtb34, Zbtb45, Zbtb48, Zcchc3, Zdhhc1, Zdhhc12, Zdhhc14, Zfhx2, Zfp113, Zfp428, Zfp444, Zfp467, Zfp575, Zfp689, Zfp783, Zfp811, Zfp865, Zfyve28

Set: Socs3-Deficient Keratinocytes Reveled Insights GSE80784 1
Study: GSE80784
